Gene list: BRD-A25775766_Securinine_HCC515_24.0_h_10.0_um
Species: Homo sapiens
Database: Harmonizome dataset LINCS L1000 CMAP Signatures of Differentially Expressed Genes for Small Molecules
Set type: small molecule perturbation
Association: gene-small molecule associations by differential expression of gene following small molecule perturbation
Measurement: gene expression by L1000 assay

Increased expression (42):
1060P11.3, AKR1C1, ANPEP, ASS1, CDC42EP3, CEMIP, CES1, CKAP4, COTL1, CTSZ, CYP1B1, DDX3Y, EPAS1, FOLR1, FTH1, GABRP, GCLC, GCLM, HIP1, HMOX1, ITGBL1, KDM5D, KYNU, NEFL, PAK1,
PAPSS2, PERP, PIR, RAI14, RGCC, RPS4Y1, SERPINA1, SLC16A3, SLC7A11, SQSTM1, STC1, TMEM176A, TMEM176B, TXNRD1, UCHL1, UGDH, VCAN

Decreased expression (51):
- AGR2 (anterior gradient 2, protein disulphide isomerase family member)
- ATP6V1D (ATPase H+ transporting V1 subunit D)
- BANK1 (B cell scaffold protein with ankyrin repeats 1)
- BCHE (butyrylcholinesterase)
- BST2 (bone marrow stromal cell antigen 2)
- CAV1 (caveolin 1)
- CCND2 (cyclin D2)
- CD24 (CD24 molecule)
- CKS2 (CDC28 protein kinase regulatory subunit 2)
- CNN3 (calponin 3)
- CXCL2 (C-X-C motif chemokine ligand 2)
- DNAJA3 (DnaJ heat shock protein family (Hsp40) member A3)
- EFNB2 (ephrin B2)
- EGR3 (early growth response 3)
- FHL1 (four and a half LIM domains 1)
- GBP1 (guanylate binding protein 1)
- GOLM1 (golgi membrane protein 1)
- GPX3 (glutathione peroxidase 3)
- HPGD (15-hydroxyprostaglandin dehydrogenase)
- IFI27 (interferon alpha inducible protein 27)
- IFI6 (interferon alpha inducible protein 6)
- IGFBP7 (insulin like growth factor binding protein 7)
- IQGAP2 (IQ motif containing GTPase activating protein 2)
- IRS2 (insulin receptor substrate 2)
- LEF1 (lymphoid enhancer binding factor 1)
- LGALS3BP (galectin 3 binding protein)
- LRIG1 (leucine rich repeats and immunoglobulin like domains 1)
- LUM (lumican)
- MMD (monocyte to macrophage differentiation associated)
- MRPS16 (mitochondrial ribosomal protein S16)
- MTA1 (metastasis associated 1)
- N4BP2L2 (NEDD4 binding protein 2 like 2)
- PAM16 (presequence translocase associated motor 16)
- PRDX2 (peroxiredoxin 2)
- PSMA7 (proteasome 20S subunit alpha 7)
- RGS1 (regulator of G protein signaling 1)
- RGS4 (regulator of G protein signaling 4)
- RGS5 (regulator of G protein signaling 5)
- SLC26A2 (solute carrier family 26 member 2)
- SNRNP25 (small nuclear ribonucleoprotein U11/U12 subunit 25)
- SORBS1 (sorbin and SH3 domain containing 1)
- SPARC (secreted protein acidic and cysteine rich)
- SPARCL1 (SPARC like 1)
- SPRY1 (sprouty RTK signaling antagonist 1)
- SPRY2 (sprouty RTK signaling antagonist 2)
- SPTBN1 (spectrin beta, non-erythrocytic 1)
- TBC1D4 (TBC1 domain family member 4)
- TGFBR2 (transforming growth factor beta receptor 2)
- TM7SF2 (transmembrane 7 superfamily member 2)
- TSPAN13 (tetraspanin 13)
- XIST (X inactive specific transcript)
